pipemidic acid
Homo sapiens, DSigDB

Evidence: expression signature from Connectivity Map microarrays

Down in HL60 cells (19):
EZR WSB1 PGK1 SAP30 HSP90B1 UTP18 PTENP1 NUCKS1 RPAIN SLC39A8 MCL1 PMCH ENO1 PRRC2C METTL5 EEF1E1 FGFR2 RAB2A TRAM1

Down in MCF7 cells (1):
APP

Up in MCF7 cells (3):
HIRA RAD23B RCC1

Down in PC3 cells (71):
ANAPC5 APLP2 ASPH ATP6V1A CALU CANX CHM CLIC4 CLINT1 COPE CUL4B CXCL8 DDX3X EIF2S3 EML4 EXOC5 EXOSC2 FCF1 FKBP1A GDI2 GLE1 GLUL GULP1 HNRNPC ILF3
ITCH ITGA6 LIMD1 LINC00273 LMAN1 LSM7 MAP3K7 MAT2A MAX MET MFN1 MSH6 NOTCH2 NSD2 NXT2 PEG10 PHLDA1 PRKDC PRP4K PSEN1 PTK2 PXN RAB6A RDX RPS6
SAFB SCAMP1 SEC23A SENP2 SKP2 SLC16A1 SMARCA2 SNAP23 SPTLC1 TAF9B TFDP1 TMCO1 TMED2 TMPO TMX1 TOR1AIP1 TRAM1 UBA6 UBE2G2 UBE4B YWHAE

Up in PC3 cells (13):
- TRAM1 (translocation associated membrane protein 1)
- IER3IP1 (immediate early response 3 interacting protein 1)
- RPLP2 (ribosomal protein lateral stalk subunit P2)
- MAGT1 (magnesium transporter 1)
- COX5B (cytochrome c oxidase subunit 5B)
- NPEPPS (aminopeptidase puromycin sensitive)
- RPS11 (ribosomal protein S11)
- RPL14 (ribosomal protein L14)
- IK (IK cytokine)
- RAD23B (RAD23 nucleotide excision repair protein B)
- EEF1D (eukaryotic translation elongation factor 1 delta)
- TCF3 (transcription factor 3)
- TMCO6 (transmembrane and coiled-coil domains 6)
